CPC011 VCAP 6H-mifepristone-10.0
Homo sapiens, Enrichr library LINCS L1000 Chem Pert

Set type: genes differentially expressed after treatment with a drug or compound
Resource: https://clue.io/

Up-regulated or higher (22):
ABL1 MNAT1 DMP1 CD207 NAXD APBB2 ARHGAP25 AMDHD2 ATP2C1 ARHGAP28 DSG2 BATF DNAJB4 AGK CA12 ZNF91 DPYD ATAD2 CYP2A7 EHD2 B9D2 CBFA2T2

Down-regulated or lower (14):
- CACNB2 (calcium voltage-gated channel auxiliary subunit beta 2)
- CARD8 (caspase recruitment domain family member 8)
- CEP85 (centrosomal protein 85)
- DTNA (dystrobrevin alpha)
- GM2A (ganglioside GM2 activator)
- HAVCR1 (hepatitis A virus cellular receptor 1)
- HNF4A (hepatocyte nuclear factor 4 alpha)
- NUDT7 (nudix hydrolase 7)
- PLCB3 (phospholipase C beta 3)
- PLEKHH3 (pleckstrin homology, MyTH4 and FERM domain containing H3)
- RAP2A (RAP2A, member of RAS oncogene family)
- RRP8 (ribosomal RNA processing 8)
- SMNDC1 (survival motor neuron domain containing 1)
- SNHG20 (small nucleolar RNA host gene 20)
